Isocorydine_A-172
Homo sapiens, Harmonizome dataset Tahoe Therapeutics Tahoe 100M Perturbation Atlas

Isocorydine perturbation in A-172 cell line (Tahoe Therapeutics)

Set type: drug perturbation
Association: gene-drug perturbation associations by differential expression of gene following drug perturbation
Measurement: gene expression by RNA-seq

Increased expression (100):
- PODXL (podocalyxin like)
- PLAT (plasminogen activator, tissue type)
- MT2A (metallothionein 2A)
- TPM3 (tropomyosin 3)
- CD44 (CD44 molecule (IN blood group))
- HLA-B (major histocompatibility complex, class I, B)
- CALR (calreticulin)
- GAPDH (glyceraldehyde-3-phosphate dehydrogenase)
- DCBLD2 (discoidin, CUB and LCCL domain containing 2)
- LAMC1 (laminin subunit gamma 1)
- SEPTIN9 (septin 9)
- KLF7 (KLF transcription factor 7)
- PALM2AKAP2 (PALM2 and AKAP2 fusion)
- HNRNPA2B1 (heterogeneous nuclear ribonucleoprotein A2/B1)
- IGFN1 (immunoglobulin like and fibronectin type III domain containing 1)
- MYH9 (myosin heavy chain 9)
- P4HB (prolyl 4-hydroxylase subunit beta)
- FLNB (filamin B)
- HSP90AB1 (heat shock protein 90 alpha family class B member 1)
- KLF6 (KLF transcription factor 6)
- FLNA (filamin A)
- SPTBN1 (spectrin beta, non-erythrocytic 1)
- SERPINE1 (serpin family E member 1)
- ABL2 (ABL proto-oncogene 2, non-receptor tyrosine kinase)
- AHNAK2 (AHNAK nucleoprotein 2)
- MSN (moesin)
- ANKRD11 (ankyrin repeat domain 11)
- MPRIP (myosin phosphatase Rho interacting protein)
- MT1X (metallothionein 1X)
- MKI67 (marker of proliferation Ki-67)
- COL3A1 (collagen type III alpha 1 chain)
- ITGA2 (integrin subunit alpha 2)
- CD99 (CD99 molecule (Xg blood group))
- PTPN14 (protein tyrosine phosphatase non-receptor type 14)
- NCOR2 (nuclear receptor corepressor 2)
- MYADM (myeloid associated differentiation marker)
- CD59 (CD59 molecule (CD59 blood group))
- LRRFIP1 (LRR binding FLII interacting protein 1)
- SPTAN1 (spectrin alpha, non-erythrocytic 1)
- ITGA3 (integrin subunit alpha 3)
- EEF2 (eukaryotic translation elongation factor 2)
- PABPC1 (poly(A) binding protein cytoplasmic 1)
- THBS2 (thrombospondin 2)
- GANAB (glucosidase II alpha subunit)
- SMC4 (structural maintenance of chromosomes 4)
- ANLN (anillin, actin binding protein)
- DCLK2 (doublecortin like kinase 2)
- HSP90B1 (heat shock protein 90 beta family member 1)
- PPP1R15A (protein phosphatase 1 regulatory subunit 15A)
- RPL26 (ribosomal protein L26)
- FOSL1 (FOS like 1, AP-1 transcription factor subunit)
- PLEC (plectin)
- HDAC9 (histone deacetylase 9)
- PITPNC1 (phosphatidylinositol transfer protein cytoplasmic 1)
- EGR1 (early growth response 1)
- ENO1 (enolase 1)
- PFN1 (profilin 1)
- BCL2L1 (BCL2 like 1)
- RTN4 (reticulon 4)
- IFI6 (interferon alpha inducible protein 6)
- COL5A1 (collagen type V alpha 1 chain)
- MYL6 (myosin light chain 6)
- BCAR3 (BCAR3 adaptor protein, NSP family member)
- PPARD (peroxisome proliferator activated receptor delta)
- CALU (calumenin)
- SMAD3 (SMAD family member 3)
- ZMIZ1 (zinc finger MIZ-type containing 1)
- SHB (SH2 domain containing adaptor protein B)
- EXT1 (exostosin glycosyltransferase 1)
- ADAM19 (ADAM metallopeptidase domain 19)
- PRRC2C (proline rich coiled-coil 2C)
- DOCK5 (dedicator of cytokinesis 5)
- EZR (ezrin)
- RIPK1 (receptor interacting serine/threonine kinase 1)
- GSE1 (Gse1 coiled-coil protein)
- LAMB1 (laminin subunit beta 1)
- RPS2 (ribosomal protein S2)
- HNRNPA1 (heterogeneous nuclear ribonucleoprotein A1)
- ANXA2 (annexin A2)
- SET (SET nuclear proto-oncogene)
- DNMBP (dynamin binding protein)
- ARPC1B (actin related protein 2/3 complex subunit 1B)
- ASPH (aspartate beta-hydroxylase)
- FAT1 (FAT atypical cadherin 1)
- NFE2L1 (NFE2 like bZIP transcription factor 1)
- NAV2 (neuron navigator 2)
- EEF1G (eukaryotic translation elongation factor 1 gamma)
- PPFIBP1 (PPFIB scaffold protein 1)
- LDHA (lactate dehydrogenase A)
- VAV2 (vav guanine nucleotide exchange factor 2)
- RPS3 (ribosomal protein S3)
- EGFR (epidermal growth factor receptor)
- NUCKS1 (nuclear casein kinase and cyclin dependent kinase substrate 1)
- L1CAM (L1 cell adhesion molecule)
- DNAJC5 (DnaJ heat shock protein family (Hsp40) member C5)
- SON (SON DNA and RNA binding protein)
- AFDN (afadin, adherens junction formation factor)
- BAZ1B (bromodomain adjacent to zinc finger domain 1B)
- SIPA1L3 (signal induced proliferation associated 1 like 3)
- SPG7 (SPG7 matrix AAA peptidase subunit, paraplegin)

Decreased expression (100):
- TMSB10 (thymosin beta 10)
- HSPA5 (heat shock protein family A (Hsp70) member 5)
- ADAMTS6 (ADAM metallopeptidase with thrombospondin type 1 motif 6)
- ABI3BP (ABI family member 3 binding protein)
- FBN1 (fibrillin 1)
- AHNAK (AHNAK nucleoprotein)
- PTMA (prothymosin alpha)
- VIM (vimentin)
- COL8A1 (collagen type VIII alpha 1 chain)
- SEMA5A (semaphorin 5A)
- SAMD9 (sterile alpha motif domain containing 9)
- SPARC (secreted protein acidic and cysteine rich)
- ZFP36L1 (ZFP36 like 1 zinc finger CCCH-type)
- SOD2 (superoxide dismutase 2)
- ZC3HAV1 (zinc finger CCCH-type containing, antiviral 1)
- IFIT2 (interferon induced protein with tetratricopeptide repeats 2)
- ZBTB20 (zinc finger and BTB domain containing 20)
- FTL (ferritin light chain)
- DLG1 (discs large MAGUK scaffold protein 1)
- PKM (pyruvate kinase M1/2)
- COL1A2 (collagen type I alpha 2 chain)
- IFIT3 (interferon induced protein with tetratricopeptide repeats 3)
- SCD (stearoyl-CoA desaturase)
- RIGI (RNA sensor RIG-I)
- MARCKS (myristoylated alanine rich protein kinase C substrate)
- P4HA2 (prolyl 4-hydroxylase subunit alpha 2)
- NDRG1 (N-myc downstream regulated 1)
- SERPINE2 (serpin family E member 2)
- CALM1 (calmodulin 1)
- CCND1 (cyclin D1)
- S100A6 (S100 calcium binding protein A6)
- DIRAS3 (DIRAS family GTPase 3)
- RBMS3 (RNA binding motif single stranded interacting protein 3)
- AUTS2 (activator of transcription and developmental regulator AUTS2)
- PARP14 (poly(ADP-ribose) polymerase family member 14)
- SUCNR1 (succinate receptor 1)
- SP100 (SP100 nuclear body protein)
- MYOF (myoferlin)
- IRF2BP2 (interferon regulatory factor 2 binding protein 2)
- TTC3 (tetratricopeptide repeat domain 3)
- FN1 (fibronectin 1)
- SLC5A3 (solute carrier family 5 member 3)
- RPLP1 (ribosomal protein lateral stalk subunit P1)
- FNDC3A (fibronectin type III domain containing 3A)
- TAGLN2 (transgelin 2)
- YWHAZ (tyrosine 3-monooxygenase/tryptophan 5-monooxygenase activation protein zeta)
- MAP4K4 (mitogen-activated protein kinase kinase kinase kinase 4)
- SORBS2 (sorbin and SH3 domain containing 2)
- SLC8A1 (solute carrier family 8 member A1)
- IFIH1 (interferon induced with helicase C domain 1)
- KCNQ5 (potassium voltage-gated channel subfamily Q member 5)
- CSTB (cystatin B)
- TEAD1 (TEA domain transcription factor 1)
- MMP12 (matrix metallopeptidase 12)
- CDK6 (cyclin dependent kinase 6)
- MSI2 (musashi RNA binding protein 2)
- SOX9 (SRY-box transcription factor 9)
- HSPB1 (heat shock protein family B (small) member 1)
- PDE4D (phosphodiesterase 4D)
- AEBP2 (AE binding protein 2)
- UBC (ubiquitin C)
- GNAS (GNAS complex locus)
- SEPTIN7 (septin 7)
- INSIG1 (insulin induced gene 1)
- FSTL1 (follistatin like 1)
- TPM1 (tropomyosin 1)
- VDAC1 (voltage dependent anion channel 1)
- JAZF1 (JAZF zinc finger 1)
- BTG1 (BTG anti-proliferation factor 1)
- MRPS6 (mitochondrial ribosomal protein S6)
- CDC42EP3 (CDC42 effector protein 3)
- CAVIN1 (caveolae associated protein 1)
- TNS3 (tensin 3)
- SDK1 (sidekick cell adhesion molecule 1)
- WTAP (WT1 associated protein)
- DDX60 (DExD/H-box helicase 60)
- FNDC3B (fibronectin type III domain containing 3B)
- GPC6 (glypican 6)
- MEIS2 (Meis homeobox 2)
- GBE1 (1,4-alpha-glucan branching enzyme 1)
- INTS6 (integrator complex subunit 6)
- TAX1BP1 (Tax1 binding protein 1)
- RPS24 (ribosomal protein S24)
- RRBP1 (ribosome binding protein 1)
- LRRC17 (leucine rich repeat containing 17)
- RPS6KC1 (ribosomal protein S6 kinase C1)
- OGA (O-GlcNAcase)
- CHD9 (chromodomain helicase DNA binding protein 9)
- IFI16 (interferon gamma inducible protein 16)
- HDLBP (high density lipoprotein binding protein)
- SLC25A36 (solute carrier family 25 member 36)
- BRIP1 (BRCA1 interacting DNA helicase 1)
- MX2 (MX dynamin like GTPase 2)
- FRMD5 (FERM domain containing 5)
- CAV1 (caveolin 1)
- SLCO1B3-SLCO1B7 (SLCO1B3-SLCO1B7 readthrough)
- TRIO (trio Rho guanine nucleotide exchange factor)
- MED13L (mediator complex subunit 13L)
- IARS1 (isoleucyl-tRNA synthetase 1)
- AP3B1 (adaptor related protein complex 3 subunit beta 1)
